K562 ITSA-1 100NM 24H
Homo sapiens, Enrichr library Sciplex Drug Perturbation Signatures 2025

Set type: genes differentially expressed after treatment with a drug or compound
Resource: https://jaspar.elixir.no/

Up-regulated or higher (499):
PRKAR2B, BUD23, CUL1, NFX1, RERE, ZFPM2, ZNF235, DIS3, RPL6, PKP4, TENT4B, VPS13B, RNF38, OSBPL3, LIMD1, COQ9, SEC22A, RBM20, TET1, SLC35G2, AFF4, CEP85L, GAPVD1, WASL, KDELR2,
RARS1, ZNF746, MARK3, WAPL, BCR, MED15, KTN1, CCDC12, CRADD, TFDP2, P4HA1, TNPO1, HSDL2, CENPT, ARHGAP18, PLOD3, PLA2G12A, UBAC2, AIFM1, TTC27, MAD1L1, CLEC16A, DCAF10, SHPRH, KCNQ5,
SUMO2, PHACTR4, WBP1L, CLNS1A, NR2C2, CNNM2, TESK2, EXOC7, SRPK2, ARCN1, MRPS2, RCL1, PODXL2, PPP1R16B, PIP4K2A, LIN28B, GTF2F2, BAZ2A, STRN3, CRLF3, TAPT1, GDNF, GNGT1, NSD1, PDLIM1,
ZC3H18, TENT4A, AGPAT4, HSP90AA1, GTF2I, CHCHD3, SEMA3A, DEAF1, RRP36, EHBP1, ADGRB3, TSG101, TRNAU1AP, MYO18B, TNIK, RAP1B, RAB1A, FAF2, SAMD8, EFTUD2, KATNIP, HDGFL3, CEP290, EIF2B3, GNAS,
RAB6A, INTS4, CTSC, OLA1, NT5DC3, SGMS1, TGFBRAP1, EIF3J, ABL2, CAMKMT, RPS6KC1, PRKCI, ANKRD16, STX12, THRB, TFPI, CDK12, DNAJC5, NDE1, NARS2, ZNF609, TMEM192, NPLOC4, CEP128, ALDH1A1,
EIF4G1, MPZL1, MDM4, INTS6, MBNL1, NHERF1, LRRC8A, ABO, RAB7A, TFF1, KRT8, HS2ST1, EXOC3L2, DNM2, TBL1XR1, CPSF4, AVL9, NAV1, SPIRE1, FAM13B, UPF2, XPR1, MAST4, SEPTIN6, SHTN1,
OXNAD1, BPNT1, ATP5F1B, PCNT, SEC23IP, TMEM131, RPS21, NAP1L4, PARN, GRAMD4, LARP1, PFKFB4, PLEKHA5, CHD9, AFF1, TMEM245, MAPK14, DENND4C, FAM222B, OSBPL8, TUBA1B, UBE2G2, LARP4B, ATL2, SUGP1,
KMT2C, CDK5RAP2, TAOK1, CTDSP1, AMFR, CCAR1, GGA2, ZBTB37, SLC5A3, EXOC6, TRAPPC9, SIPA1L3, NUMB, TCF12, PTPRR, DDX1, STAU2, AFDN, PACSIN2, KRR1, CUX1, COX6C, FOXK2, RSBN1L, SORT1,
MICU1, PIK3CB, FANCC, DLGAP4, WARS1, TMT1A, SFMBT2, DUSP16, CBFB, FLNB, PTP4A2, EIF4G3, GALNT5, CTNNA1, CENPB, SHOC2, MAPK8IP3, CAPRIN1, UQCRH, LOC112694756, PGBD1, UVRAG, AGPAT3, RBBP5, TMOD3,
AIG1, PPM1E, ATRX, KIDINS220, ATXN7L1, RBFOX2, ETV6, NCAPG2, LCORL, MAP2K5, THSD4, PHF20, DHX30, SEPTIN9, PRKD2, KDM4B, ZYG11B, SLC35E3, CCNI, UBE3D, RPL32, RTL10, SLK, FGF13, PIP5K1B,
KCMF1, SNAP23, PGP, SLA2, IGF2BP3, PDE8A, TIMELESS, CREB1, CAPZA1, MBTD1, RFX3, VCL, CTNND2, ATXN2, FLNA, TAB1, UBE2G1, AFG2A, NUCB1, MAP7, DOCK9, TPX2, ATF6, BPTF, PSMD4,
RPL23, TTC28, COL26A1, MBOAT2, SLC24A4, AGAP1, TUFM, PIF1, NHSL3, ARHGAP17, PPM1G, CAMSAP2, CELF1, ITPK1, MAP4K4, PTDSS2, BRD4, TAF12, CDS2, ORAI2, SLC44A5, HEATR5A, TP63, MAML2, PPME1,
PML, TSPAN5, ENPP3, ARHGAP6, STK4, MCMBP, PDS5A, NF1, SF3B3, CPPED1, PTGES2, DYNC2I1, UBE3C, ADAM17, EIF3H, TMEM65, SCFD1, PKM, EIF3M, DIP2B, SCN9A, TYW1B, TM9SF2, YBX1, ITPR2,
NOC2L, XKR3, TMEM63A, GTF2E2, STAG2, RYBP, AFG3L2, PSMA4, PROS1, KIAA0232, PARD3B, VHL, ACTR3C, CLIP2, KPNA6, UBR4, SLC29A2, SND1, FBXL20, LSM3, HS3ST3A1, TIMM50, SBF2, RSF1, RYR1,
ANK3, RIPK1, SNX9, CLSTN1, STRBP, RPL23A, UNC13D, CEMIP2, RPS9, TBC1D5, DNM1L, STAT5B, YWHAQ, ANK1, CDKL1, PCYT1A, DNPEP, NCOA6, TNFAIP8, FAT1, GNAQ, EP300, RAI1, ARHGEF2, CHD6,
GON4L, CTNNAL1, CFAP70, GSE1, PRPF40A, PPP1R12B, CLASP1, UBQLN4, CEP104, NPC1, ELP2, CMIP, PRKDC, MCPH1, AFG1L, RABGAP1, TIMCC, PNPLA8, DIAPH1, NUP153, ASH1L, UBL4A, PHTF2, KRT18, LYN,
SLC35A4, BRIP1, RNF216, RNASE1, POTEF, STIM1, SP3, EXOC4, LUZP1, RLF, ELOVL5, EEF1A2, SLC2A13, SLC6A6, RFX7, CSTF3, ITSN1, LDHA, NEDD4L, NLK, MKLN1, BRWD1, PPP4R1, KDM6A, PCM1,
PSMA5, ECE1, KAT6A, THEM4, SSBP2, SRPK1, E2F3, RPS11, AIDA, NFIA, KLHL22, SIK3, SPPL2A, ELAPOR2, FLOT1, SLMAP, SUCLG1, ARID4B, SRP72, CS, CAVIN1, SIAH2, ERC1, ASH2L, SLC19A1,
SF3A2, SMCHD1, TOP2B, WWP1, ENTHD1, SMARCC2, HP1BP3, HBG1, RAI14, AHDC1, RPTOR, METTL8, FGD6, BRD7, GPBP1, OGDH, MAP4, EEF2K, FAM120A, SPAG9, ARK2N, MED13L, TPST2, STRN, MIB1,
PPP3CC, FAM168A, CPEB4, CNOT7, RNF215, SCAF4, FRMD3, RPL31, GAB2, NELFCD, WDR45, SKA2, UBE2N, ARL15, PTOV1, LRP12, TCEA1, RBM41, TRAPPC13, PRDX5, SAMD4A, DDX10, ANKRD13D, ASXL1

Down-regulated or lower (499):
AARS1, ABCC4, ABI1, ABL1, ACAD9, ACOD1, ACSL3, ADARB1, ADD3, ADNP, AGO3, AHCTF1, AK1, AKAP10, AKAP11, AKAP9, AMBRA1, ANKIB1, ANKRD10, ANO10, AOPEP, AP3B1, APLP2, AQR, ARB2A,
ARHGAP21, ARHGAP24, ARHGEF11, ARID2, ARMC8, ARV1, ASCC1, ASPM, ATAD2, ATF5, ATF7IP2, ATG7, ATP2A2, ATP5MF, ATP8B2, AXIN1, BAIAP2L1, BCAP29, BCAT1, BCOR, BDP1, BIRC6, BLTP1, BOD1L1, BTNL9,
BZW2, CAB39, CANX, CAPN2, CASS4, CBFA2T2, CBFA2T3, CBL, CCDC14, CCDC88A, CCDC91, CCNY, CCT7, CDCA2, CDYL, CELF2, CENPE, CENPP, CEP192, CERS6, CHD3, CHD4, CHD7, CHPT1, CLIC4,
CLINT1, CLTA, CMBL, CMSS1, COA1, COMMD10, COPA, CREB3L2, CRKL, CSDE1, CUL7, DAND5, DARS1, DBF4B, DCAF6, DCAF7, DCTN4, DDX54, DHX15, DHX57, DIAPH3, DLG5, DMGDH, DNA2, DNAH14,
DNAJC3, DNAJC9, DNMT1, DOCK8, DRC8, DSG2, ECI1, EEA1, EEF1D, EEIG2, EGLN1, EGLN3, EIF2S3, EIF3I, EIF4EBP2, EIF5AL1, ELOC, ELOVL6, ELP4, ENO1, ENOSF1, ENOX2, EP400, EPB41, EPB41L2,
EPC2, EPRS1, EPS15, ERI3, ETFA, EVI5, EZH2, EZR, FAF1, FAM171A1, FAM178B, FASTKD1, FBXL17, FBXW7, FDFT1, FDPS, FHIT, FKBP5, FLT1, FNBP4, FNDC3B, FOXJ3, FOXN2, FTO, FUCA2,
G3BP1, GABRG3, GALNTL6, GART, GBE1, GCLM, GFOD1, GFPT1, GGT7, GMDS, GMPR, GMPS, GOLGB1, GPCPD1, GSPT1, H2AZ2, H3C4, HBS1L, HDAC8, HEATR1, HELZ, HERC2, HMGCR, HMGCS1, HMGN1,
HNRNPA2B1, HNRNPC, HNRNPU, HPRT1, HSP90B1, HSPA5, HSPA9, IARS1, IFT25, IMMP1L, IMMP2L, IMMT, INTS8, IPO7, IQGAP1, IQGAP2, ITCH, ITFG1, ITGB3BP, JAK1, JAK2, JMJD1C, JPT1, KANSL1, KCTD20,
KDM4A, KDM4C, KHDRBS1, KIAA0319L, KIF13A, KIF14, KIF20B, KIF21A, KMT2A, KNL1, KNTC1, KRIT1, L2HGDH, LARS2, LDLR, LIMS1, LRIF1, LRP8, LRRC8B, LRRFIP1, LRRFIP2, LTAP1, LTBP4, MACO1, MAN1A1,
MAP1B, MAP3K2, MAPK1, MARCHF3, MARCHF6, MARCHF8, MARF1, MARK4, MCM3AP, MCM9, MDH2, MDM2, MECP2, MED12, MED13, MGAT5, MICAL3, MICU2, MKNK2, MORF4L2, MPHOSPH9, MRRF, MTCL2, MTFR1, MTIF2,
MTPN, MUSK, MVD, MYADM, MYL12A, MYO3B, MZF1, NAMPT, NAP1L1, NAPEPLD, NBEAL1, NCBP1, NCOA1, NCOR1, NDC80, NDUFS1, NDUFV1, NEMP1, NETO2, NFAT5, NIBAN1, NIPBL, NIPSNAP2, NMU, NOL9,
NOP58, NPAT, NPM1, NSD2, NSD3, NSMAF, NSUN4, NUDCD3, NUFIP2, NUP214, NUP42, NUP58, NUP98, ORC5, P2RX1, PABPC1, PAFAH1B1, PARP1, PBRM1, PDIA3, PDIA4, PDIA6, PDZD8, PGK1, PHF14,
PHF8, PHTF1, PLCB1, PLCL1, PLEC, PLIN4, POLH, POLR3A, POU2F1, POU6F2, PPHLN1, PPIL2, PPM1F, PPM1H, PPP2R5C, PREPL, PRIM2, PRKAA1, PRKAR2A, PRMT7, PRPF8, PRRC2B, PSMD12, PTCD3, PTPN2,
PUM1, QSER1, RAB10, RAB27A, RAB2A, RAB33B, RAD18, RAD51B, RANBP2, RANBP9, RAPGEF1, RASSF3, RBBP4, RBM15, RBM26, RBM33, RBM39, RBM6, RELN, RESF1, RHCE, RHOBTB3, RMDN3, RNASEH1, RNF121,
RNFT2, ROCK1, RPL10A, RPL15, RPL27A, RPL7A, RPL7L1, RPLP0, RPS15, RPS2, RPS28, RPS6, RPSA, RREB1, RSPRY1, RTF2, RTN4, S100PBP, SAMSN1, SBNO1, SCD, SCFD2, SCLT1, SEC13, SENP7,
SERBP1, SERP1, SERPINB9, SESN2, SET, SETD2, SFXN1, SH2B3, SLC1A5, SLC25A12, SLC25A2, SLC25A36, SLC25A37, SLC35F5, SLC38A1, SLC7A11, SLC9A1, SLC9A8, SLF2, SLTM, SMC4, SMG1, SMURF1, SMYD3, SNRNP70,
SNX24, SPATA17, SPG11, SPIDR, SPOP, SPRED1, SPTBN1, SREBF2, SRRM1, SRRM2, SRSF11, SSBP3, SSBP4, SSH2, SSR1, ST8SIA6, STIL, STMN1, STON2, SUCO, SUPT16H, SUPT3H, SYNJ2, SYNRG, TAF1,
TAF15, TAF2, TAMM41, TBL1X, TCP1, TENT2, TFB1M, TFRC, TGFBR3, TGOLN2, THRAP3, TIMM23B, TMEM123, TMEM161B, TMEM41B, TNPO2, TOP2A, TPI1, TPM3, TPP2, TPR, TRAK1, TRAPPC8, TRIM24, TRPM7,
TXNIP, UBA6, UBE2L3, UBE3A, UBE4A, UBR3, UBXN2A, UGGT2, USP15, USP24, USP34, USP45, USP8, VAPB, VASP, VPS13C, VPS13D, VPS45, VPS72, VTA1, VWA8, WDR33, WDTC1, WNK1, WSB1,
WTAP, XPO1, XPO4, XPO5, XRCC4, YARS1, YTHDF2, YWHAG, ZBTB35, ZBTB7A, ZC3H4, ZFAND3, ZKSCAN1, ZMYM4, ZMYND8, ZNF124, ZNF207, ZNF280D, ZNF326, ZNF33A, ZNF480, ZNF611, ZNFX1, ZZZ3
